Organism: Homo sapiens
Source: Enrichr library LINCS L1000 Chem Pert
Set type: genes differentially expressed after treatment with a drug or compound
Resource: https://clue.io/

Up-regulated or higher (40):
BLNK, CXCR4, AQP3, KRT20, DDX3Y, CXCL5, HEPH, ZNF226, IFITM1, S100P, GMDS, KLF2, CYP1B1, BMP6, PLCB4, KLF9, XAF1, MMP12, KDM5D, SLC12A2, FABP1, GNLY, TRBC1, EIF1AY, GPX2,
EAPP, NUPR1, TRAC, ADH1B, IL7R, TSC22D3, JUP, DSP, NFKBIA, LEF1, H1-0, ADAM10, SPINK1, LCK, LGALS4

Down-regulated or lower (31):
- JMJD6 (jumonji domain containing 6, arginine demethylase and lysine hydroxylase)
- SLC25A6 (solute carrier family 25 member 6)
- MSLN (mesothelin)
- PRKCD (protein kinase C delta)
- TCF4 (transcription factor 4)
- TM4SF1 (transmembrane 4 L six family member 1)
- SCGB2A1 (secretoglobin family 2A member 1)
- IER3 (immediate early response 3)
- ATP11B (ATPase phospholipid transporting 11B (putative))
- TACSTD2 (tumor associated calcium signal transducer 2)
- PLAT (plasminogen activator, tissue type)
- SNX11 (sorting nexin 11)
- PI3 (peptidase inhibitor 3)
- BASP1 (brain abundant membrane attached signal protein 1)
- OXA1L (OXA1L mitochondrial inner membrane insertase)
- DUSP4 (dual specificity phosphatase 4)
- ELOVL5 (ELOVL fatty acid elongase 5)
- HSPA8 (heat shock protein family A (Hsp70) member 8)
- EPHA3 (EPH receptor A3)
- SLPI (secretory leukocyte peptidase inhibitor)
- PNP (purine nucleoside phosphorylase)
- DUSP6 (dual specificity phosphatase 6)
- ENO1 (enolase 1)
- SERPINB2 (serpin family B member 2)
- B4GALT5 (beta-1,4-galactosyltransferase 5)
- FASTKD5 (FASTK mitochondrial RNA regulator 5)
- FAM3C (FAM3 metabolism regulating signaling molecule C)
- CHGB (chromogranin B)
- IGF1 (insulin like growth factor 1)
- CDCA4 (cell division cycle associated 4)
- SPRR3 (small proline rich protein 3)

Gene set: LJP006 HME1 3H-lapatinib-1.11
